CPC019 HCC515 6H-BRD-A14985772-10.0
Homo sapiens, Enrichr library LINCS L1000 Chem Pert

Set type: genes differentially expressed after treatment with a drug or compound
Resource: https://clue.io/

Up-regulated or higher (47):
FPGS, ABCG1, COL4A3, TM4SF1, TRIM13, NPEPL1, OR10J1, ADGRG1, PKLR, ADCY9, ARFIP1, ATP6V0E1, ETF1, BTBD2, PHKB, CYP1A2, GINS2, LARP1, CGRRF1, COPZ2, IL16, AOX1, TMEM109, EHD2, LINC00115,
PMVK, LGI1, REEP4, AP3S2, RAP2A, ANXA2P1, FAH, CYTH1, KANSL1L, LAP3, ABHD2, NHLRC2, C2orf68, CLCNKB, RAB5A, DNAJA2, INTS1, RREB1, ARID5B, APOBEC3A, ZNF10, APOBEC3B

Down-regulated or lower (44):
- ABCA5 (ATP binding cassette subfamily A member 5)
- ACRV1 (acrosomal vesicle protein 1)
- AHSA1 (activator of HSP90 ATPase activity 1)
- AKR1B1 (aldo-keto reductase family 1 member B)
- AKT1 (AKT serine/threonine kinase 1)
- ALDH3A2 (aldehyde dehydrogenase 3 family member A2)
- ARRB2 (arrestin beta 2)
- BBS4 (Bardet-Biedl syndrome 4)
- BGN (biglycan)
- BNC2 (basonuclin zinc finger protein 2)
- CARMIL1 (capping protein regulator and myosin 1 linker 1)
- CCDC186 (coiled-coil domain containing 186)
- CCHCR1 (coiled-coil alpha-helical rod protein 1)
- CCKAR (cholecystokinin A receptor)
- CD164 (CD164 molecule)
- CIB2 (calcium and integrin binding family member 2)
- COLGALT2 (collagen beta(1-O)galactosyltransferase 2)
- DIPK2B (divergent protein kinase domain 2B)
- DLEC1 (DLEC1 cilia and flagella associated protein)
- DPYD (dihydropyrimidine dehydrogenase)
- DUSP26 (dual specificity phosphatase 26)
- EPB41L1 (erythrocyte membrane protein band 4.1 like 1)
- ERAP1 (endoplasmic reticulum aminopeptidase 1)
- F7 (coagulation factor VII)
- FDFT1 (farnesyl-diphosphate farnesyltransferase 1)
- GAS2 (growth arrest specific 2)
- HCG4 (HLA complex group 4)
- HUS1 (HUS1 checkpoint clamp component)
- JMJD7 (jumonji domain containing 7)
- JPT2 (Jupiter microtubule associated homolog 2)
- KIF5C (kinesin family member 5C)
- LYRM1 (LYR motif containing 1)
- MYRF (myelin regulatory factor)
- NMT1 (N-myristoyltransferase 1)
- NR0B1 (nuclear receptor subfamily 0 group B member 1)
- NR0B2 (nuclear receptor subfamily 0 group B member 2)
- NR3C1 (nuclear receptor subfamily 3 group C member 1)
- PVRIG (PVR related immunoglobulin domain containing)
- RAC2 (Rac family small GTPase 2)
- SESN1 (sestrin 1)
- SH3BP5 (SH3 domain binding protein 5)
- TFAP2A (transcription factor AP-2 alpha)
- TMCO1 (transmembrane and coiled-coil domains 1)
- TNK2 (tyrosine kinase non receptor 2)
